Organism: Homo sapiens
Source: Enrichr library LINCS L1000 Chem Pert
Set type: genes differentially expressed after treatment with a drug or compound
Resource: https://clue.io/

Up-regulated or higher (106):
ABCA1, ACKR3, ADA2, AKR1C1, AKR1C2, AKR1C3, APOD, ASS1, BCL6, BTG1, CCNB1IP1, CD24, CD302, CDKN1B, CEBPD, CFD, CHI3L1, CITED2, CMAHP, COL4A5, CPT1A, CREB1, CREG1, CSTA, DAPK1,
DUSP4, EPHX1, FAM13A, FBLN1, FCGBP, FOXO4, FTH1, FZD5, GAA, GABARAPL1, GBP2, GLRX, GLUL, GM2A, GOLGA8B, GPNMB, GRN, GULP1, HLA-E, HMOX1, HOPX, HTRA1, ID3, IGBP1, IGFBP2,
ITM2B, KRT20, LBH, LGALS3BP, LITAF, LYN, MAN2B1, MAOA, MEIS1, MT1F, MT1M, MXI1, N4BP2L1, NDRG1, NFKBIA, NISCH, NR4A2, NUPR1, OS9, PAN2, PBX1, PDCD4, PDK4, PLCB4, PLD3,
PLIN2, PLPP3, PNRC1, PRKAR2B, PRKX, RARRES1, RGS2, RNASET2, S100A8, SAT1, SDCBP, SERPINB9, SERPINF1, SGK1, SIDT2, SNHG32, SOD2, SQSTM1, ST6GALNAC2, SULT1A1, SULT1A2, TFPI, THEMIS2, TMT1A, TNFSF10,
TPP1, TSC22D3, VAT1, WT1, XIST, ZMIZ1

Down-regulated or lower (57):
ACSL1 ARHGAP29 ARPP19 AZGP1 BIN1 CCND1 CDC6 CHMP6 CSE1L DHCR24 DKK1 DTL EMG1 EPHA2 FEN1 FLNB FOSL1 G0S2 GRIA2 HACD3 HAS2 HMGCS1 IDI1 INHBA INSIG1
ITGA6 KLHL9 KLK5 LTF MALL MAP4K4 MELK MRPS16 MSMB MSMO1 MYO10 NAV3 NIBAN1 NME4 PEA15 PHLDA1 PRSS23 RRM2 SMTN SMURF2 SNRPD1 STEAP1 STUB1 TGFBR2 TNC
TNFRSF12A TNNT1 TUBB2A UAP1 USP13 XBP1 ZWINT

Set: LJP006 HME1 24H-AZD-7762-3.33
